# CPC009 PC3 24H-BRD-K81814927-10.0

Organism: Homo sapiens
Source: Enrichr library LINCS L1000 Chem Pert
Set type: genes differentially expressed after treatment with a drug or compound
Resource: https://clue.io/

Up-regulated or higher (116):
- PPFIBP2 (PPFIB scaffold protein 2)
- LOX (lysyl oxidase)
- KCNMA1 (potassium calcium-activated channel subfamily M alpha 1)
- DPT (dermatopontin)
- NOS2 (nitric oxide synthase 2)
- IFNGR1 (interferon gamma receptor 1)
- KIF17 (kinesin family member 17)
- KIF18B (kinesin family member 18B)
- PRCP (prolylcarboxypeptidase)
- SHTN1 (shootin 1)
- CHML (CHM like Rab escort protein)
- C11orf71 (chromosome 11 open reading frame 71)
- NUDT18 (nudix hydrolase 18)
- RPAP1 (RNA polymerase II associated protein 1)
- DMWD (DM1 locus, WD repeat containing)
- NPTN (neuroplastin)
- ATXN10 (ataxin 10)
- JUN (Jun proto-oncogene, AP-1 transcription factor subunit)
- MAPKBP1 (mitogen-activated protein kinase binding protein 1)
- ZKSCAN4 (zinc finger with KRAB and SCAN domains 4)
- CBLB (Cbl proto-oncogene B)
- NPAS1 (neuronal PAS domain protein 1)
- LDB3 (LIM domain binding 3)
- HNRNPA3 (heterogeneous nuclear ribonucleoprotein A3)
- HSPG2 (heparan sulfate proteoglycan 2)
- CD40 (CD40 molecule)
- LHCGR (luteinizing hormone/choriogonadotropin receptor)
- INF2 (inverted formin 2)
- COCH (cochlin)
- COX7C (cytochrome c oxidase subunit 7C)
- DCAF11 (DDB1 and CUL4 associated factor 11)
- ITGA2B (integrin subunit alpha 2b)
- SPICE1 (spindle and centriole associated protein 1)
- IGF1R (insulin like growth factor 1 receptor)
- ABCE1 (ATP binding cassette subfamily E member 1)
- IL17RC (interleukin 17 receptor C)
- TGFB2 (transforming growth factor beta 2)
- LOC100170939
- ATP6V0C (ATPase H+ transporting V0 subunit c)
- CYP51A1 (cytochrome P450 family 51 subfamily A member 1)
- P2RY2 (purinergic receptor P2Y2)
- CAPN10 (calpain 10)
- MEIS3P1 (Meis homeobox 3 pseudogene 1)
- NRTN (neurturin)
- OSBPL7 (oxysterol binding protein like 7)
- KLHL20 (kelch like family member 20)
- ATOSB (atos homolog B)
- GPRASP3 (G protein-coupled receptor associated sorting protein family member 3)
- BCL6 (BCL6 transcription repressor)
- NEU2 (neuraminidase 2)
- HUNK (hormonally up-regulated Neu-associated kinase)
- MRPL24 (mitochondrial ribosomal protein L24)
- ARHGAP19 (Rho GTPase activating protein 19)
- APOA1 (apolipoprotein A1)
- TAF6 (TATA-box binding protein associated factor 6)
- HBB (hemoglobin subunit beta)
- CCNC (cyclin C)
- IFNW1 (interferon omega 1)
- ECEL1 (endothelin converting enzyme like 1)
- ITIH4 (inter-alpha-trypsin inhibitor heavy chain 4)
- CLCNKB (chloride voltage-gated channel Kb)
- NRSN2 (neurensin 2)
- NBR1 (NBR1 autophagy cargo receptor)
- LRRC41 (leucine rich repeat containing 41)
- PIGF (phosphatidylinositol glycan anchor biosynthesis class F)
- KLK13 (kallikrein related peptidase 13)
- GNG5 (G protein subunit gamma 5)
- GYG2 (glycogenin 2)
- HAX1 (HCLS1 associated protein X-1)
- ZNF512B (zinc finger protein 512B)
- ITPR1 (inositol 1,4,5-trisphosphate receptor type 1)
- NCR3 (natural cytotoxicity triggering receptor 3)
- INO80B (INO80 complex subunit B)
- ITGBL1 (integrin subunit beta like 1)
- HUS1 (HUS1 checkpoint clamp component)
- NOX4 (NADPH oxidase 4)
- KRIT1 (KRIT1 ankyrin repeat containing)
- MT1G (metallothionein 1G)
- KRT4 (keratin 4)
- HSPA1L (heat shock protein family A (Hsp70) member 1 like)
- BBIP1 (BBSome interacting protein 1)
- TM4SF1 (transmembrane 4 L six family member 1)
- MAPRE3 (microtubule associated protein RP/EB family member 3)
- NPR2 (natriuretic peptide receptor 2)
- ERG (ETS transcription factor ERG)
- TBXA2R (thromboxane A2 receptor)
- KDM4A (lysine demethylase 4A)
- KCND3 (potassium voltage-gated channel subfamily D member 3)
- SLC14A2 (solute carrier family 14 member 2)
- XK (X-linked Kx blood group antigen, Kell and VPS13A binding protein)
- ITM2B (integral membrane protein 2B)
- EID1 (EP300 interacting inhibitor of differentiation 1)
- NPAS2 (neuronal PAS domain protein 2)
- DICER1 (dicer 1, ribonuclease III)
- MAP2K2 (mitogen-activated protein kinase kinase 2)
- GRM5 (glutamate metabotropic receptor 5)
- ERG28 (ergosterol biosynthesis 28 homolog)
- CCDC59 (coiled-coil domain containing 59)
- AAK1 (AP2 associated kinase 1)
- FAM234B (family with sequence similarity 234 member B)
- OGT (O-linked N-acetylglucosamine (GlcNAc) transferase)
- NFX1 (nuclear transcription factor, X-box binding 1)
- PPIA (peptidylprolyl isomerase A)
- CYP1A2 (cytochrome P450 family 1 subfamily A member 2)
- APOBEC3A (apolipoprotein B mRNA editing enzyme catalytic subunit 3A)
- FGA (fibrinogen alpha chain)
- NR0B1 (nuclear receptor subfamily 0 group B member 1)
- WFDC8 (WAP four-disulfide core domain 8)
- PATJ (PATJ crumbs cell polarity complex component)
- METTL4 (methyltransferase 4, N6-adenosine)
- PHC1 (polyhomeotic homolog 1)
- QKI (QKI, KH domain containing RNA binding)
- IGFALS (insulin like growth factor binding protein acid labile subunit)
- AGER (advanced glycosylation end-product specific receptor)
- MTMR7 (myotubularin related protein 7)
- ULK2 (unc-51 like autophagy activating kinase 2)

Down-regulated or lower (124):
- CD33 (CD33 molecule)
- ETFA (electron transfer flavoprotein subunit alpha)
- C2CD2 (C2 calcium dependent domain containing 2)
- ABCA5 (ATP binding cassette subfamily A member 5)
- DNAI2 (dynein axonemal intermediate chain 2)
- ATPAF2 (ATP synthase mitochondrial F1 complex assembly factor 2)
- NUP93 (nucleoporin 93)
- CHRNG (cholinergic receptor nicotinic gamma subunit)
- BIN3-IT1 (BIN3 intronic transcript 1)
- ARPC2 (actin related protein 2/3 complex subunit 2)
- SPAG7 (sperm associated antigen 7)
- C3 (complement C3)
- CCDC33 (coiled-coil domain containing 33)
- TCERG1 (transcription elongation regulator 1)
- CDC25B (cell division cycle 25B)
- FAM53C (family with sequence similarity 53 member C)
- CALM1 (calmodulin 1)
- JADE2 (jade family PHD finger 2)
- JMJD6 (jumonji domain containing 6, arginine demethylase and lysine hydroxylase)
- RAB3GAP1 (RAB3 GTPase activating protein catalytic subunit 1)
- RECK (reversion inducing cysteine rich protein with kazal motifs)
- AHNAK (AHNAK nucleoprotein)
- CENPC (centromere protein C)
- CHIC2 (cysteine rich hydrophobic domain 2)
- BHLHE40 (basic helix-loop-helix family member e40)
- ESRRA (estrogen related receptor alpha)
- NIPSNAP1 (nipsnap homolog 1)
- BNIP3L (BCL2 interacting protein 3 like)
- PSMD2 (proteasome 26S subunit ubiquitin receptor, non-ATPase 2)
- AFM (afamin)
- ASMT (acetylserotonin O-methyltransferase)
- PSME2 (proteasome activator subunit 2)
- HEG1 (heart development protein with EGF like domains 1)
- SH3BP5 (SH3 domain binding protein 5)
- ESS2 (ess-2 spliceosome associated protein)
- KLF9 (KLF transcription factor 9)
- AQP1 (aquaporin 1 (Colton blood group))
- ABCA6 (ATP binding cassette subfamily A member 6)
- TBP (TATA-box binding protein)
- COL19A1 (collagen type XIX alpha 1 chain)
- XYLB (xylulokinase)
- AURKA (aurora kinase A)
- IQGAP1 (IQ motif containing GTPase activating protein 1)
- CTSD (cathepsin D)
- GPR161 (G protein-coupled receptor 161)
- EHMT1 (euchromatic histone lysine methyltransferase 1)
- CD84 (CD84 molecule)
- ARF4 (ARF GTPase 4)
- ASPHD1 (aspartate beta-hydroxylase domain containing 1)
- GLI2 (GLI family zinc finger 2)
- CCDC40 (coiled-coil domain 40 molecular ruler complex subunit)
- HOXD10 (homeobox D10)
- ACBD3 (acyl-CoA binding domain containing 3)
- BRF2 (BRF2 general transcription factor IIIB subunit)
- CA12 (carbonic anhydrase 12)
- RFC2 (replication factor C subunit 2)
- CCL5 (C-C motif chemokine ligand 5)
- AHSP (alpha hemoglobin stabilizing protein)
- DAG1 (dystroglycan 1)
- ERVMER34-1 (endogenous retrovirus group MER34 member 1, envelope)
- CNOT4 (CCR4-NOT transcription complex subunit 4)
- ADCY10 (adenylate cyclase 10)
- BECN1 (beclin 1)
- BATF (basic leucine zipper ATF-like transcription factor)
- EML3 (EMAP like 3)
- CDK7 (cyclin dependent kinase 7)
- CHMP6 (charged multivesicular body protein 6)
- CD63 (CD63 molecule)
- DSG2 (desmoglein 2)
- TIMP2 (TIMP metallopeptidase inhibitor 2)
- GNA11 (G protein subunit alpha 11)
- LHX1 (LIM homeobox 1)
- HIKESHI (heat shock protein nuclear import factor hikeshi)
- FBXL6 (F-box and leucine rich repeat protein 6)
- ZNF586 (zinc finger protein 586)
- COL10A1 (collagen type X alpha 1 chain)
- METRN (meteorin, glial cell differentiation regulator)
- AMDHD2 (amidohydrolase domain containing 2)
- AMACR (alpha-methylacyl-CoA racemase)
- GPR65 (G protein-coupled receptor 65)
- FOXG1 (forkhead box G1)
- FBXO11 (F-box protein 11)
- KLHL21 (kelch like family member 21)
- SCP2 (sterol carrier protein 2)
- PHGDH (phosphoglycerate dehydrogenase)
- CBFB (core-binding factor subunit beta)
- CASP3 (caspase 3)
- KXD1 (KxDL motif containing 1)
- SLC25A16 (solute carrier family 25 member 16)
- GLUD2 (glutamate dehydrogenase 2)
- CYLD (CYLD lysine 63 deubiquitinase)
- EEF1D (eukaryotic translation elongation factor 1 delta)
- AP3S2 (adaptor related protein complex 3 subunit sigma 2)
- UTP25 (UTP25 small subunit processome component)
- RHOV (ras homolog family member V)
- DNAJB4 (DnaJ heat shock protein family (Hsp40) member B4)
- SLC25A14 (solute carrier family 25 member 14)
- BABAM2 (BRISC and BRCA1 A complex member 2)
- BTC (betacellulin)
- AKR1C1 (aldo-keto reductase family 1 member C1)
- ATXN7L1 (ataxin 7 like 1)
- CAT (catalase)
- RAB11B (RAB11B, member RAS oncogene family)
- ARIH2 (ariadne RBR E3 ubiquitin protein ligase 2)
- GNPDA1 (glucosamine-6-phosphate deaminase 1)
- CDK9 (cyclin dependent kinase 9)
- APOC1 (apolipoprotein C1)
- COPS7A (COP9 signalosome subunit 7A)
- ATP8B4 (ATPase phospholipid transporting 8B4 (putative))
- CCN2 (cellular communication network factor 2)
- SKIC2 (SKI2 subunit of superkiller complex)
- BAD (BCL2 associated agonist of cell death)
- LYRM1 (LYR motif containing 1)
- PARP1 (poly(ADP-ribose) polymerase 1)
- BBS4 (Bardet-Biedl syndrome 4)
- SGCB (sarcoglycan beta)
- ATRX (ATRX chromatin remodeler)
- CALCA (calcitonin related polypeptide alpha)
- DDX19A (DEAD-box helicase 19A)
- ARPP19 (cAMP regulated phosphoprotein 19)
- CEP83 (centrosomal protein 83)
- KIF14 (kinesin family member 14)
- ASIC3 (acid sensing ion channel subunit 3)
- ELF5 (E74 like ETS transcription factor 5)
